Gene list: BB-56-DB67_0.1uM
Species: Homo sapiens
Database: Harmonizome dataset NIBR DRUG-seq U2OS MoA Box Gene Expression Profiles
Description: Dose=0.1uM, AG 490, Jak2 Inhibitors;Antiinflammatory Drugs;STAT-3 Inhibitors;Jak3 Inhibitors targeting JAK2, JAK3, STAT3 (Novartis, 5328779)
Link: https://pubchem.ncbi.nlm.nih.gov/compound/5328779
Set type: drug perturbation
Association: gene-drug perturbation associations by differential expression of gene following drug perturbation
Measurement: gene expression by RNA-seq

Decreased expression (1):
- RPL11 (ribosomal protein L11)
